Organism: Rattus norvegicus
Source: Enrichr library DrugMatrix
Set type: genes differentially expressed in rat or human cells and tissues after a compound
Resource: https://ntp.niehs.nih.gov/drugmatrix/

Up-regulated or higher (322):
Abhd8, Acaa2, Acadl, Acadvl, Acsm2, Actl6a, Acyp1, Aif1, Akap4, Amacr, Amfr, Anapc2, Anxa1, Arl6ip5, Asic3, Atp5pb, Atp6v0b, Atp6v0e2, Atp6v1h, B3galnt1, Babam2, Baz1b, Bcas2, Bdh2, Bola1,
Brox, Bsg, C18h18orf32, C1h11orf58, C1h11orf98, C5h1orf174, C5h1orf210, Calb1, Calml4, Cbr4, Ccdc126, Ccl6, Ccng1, Cdc50a, Cdo1, Churc1, Ciao2a, Cisd1, Clk4, Cltrn, Cmbl, Commd6, Cope, Cops4, Cops9,
Cox14, Cox19, Cox7a2l, Cox7b, Cpt1a, Crb3, Creld2, Crym, Cstb, Ctsh, Cxcl12, Cyb5b, Dcn, Dcxr, Ddi2, Ddit4l, Defb1, Dennd6a, Dnaja2, Dnajc15, Dpm2, Dpp7, Dpys, Dusp11, Echdc1,
Eef1b2, Eif2s1, Eif4a1, Eln, Emb, Emcn, Ephx2, Erlin1, Espn, Fam98a, Farsb, Fbl, Fbxo9, Fcgrt, Fmc1, Fundc1, Fuom, Fxyd2, G0s2, G3bp2, Gadd45gip1, Gal, Gbe1, Gchfr, Gclm,
Gemin6, Glyatl2, Gng13, Gnmt, Gnpnat1, Gprc5c, Gpx8, Grhpr, Grpel1, Gsta2, Gsta3, Gstp1, Guk1, Hacl1, Hadh, Hikeshi, Hnmt, Hoga1, Hprt1, Hspa8, Hspe1, Iah1, Ibsp, Immt, Inmt,
Itpa, Ivd, Katnbl1, Kcna2, Kgd4, Khk, Klc4, Kmt2b, Lage3, Lamp1, Lamtor2, Laptm4b, Ldha, LOC103690178, LOC302085, LOC690109, Lrrc42, Ltap1, Manf, Mat2b, Mcrip2, Mdh2, Mepce, Mgat3, Mgmt,
Mpc1, Mrpl14, Mrpl15, Mrpl16, Mrpl28, Mrpl32, Mrpl41, Mrpl53, Mrpl9, Mrps23, Mrps25, Mrps33, Mrps7, Msrb1, Mterf4, Nae1, Nap1l4, Nat8f3, Naxd, Naxe, Ncbp1, Ndufa5, Ndufaf3, Ndufb11, Ndufb8,
Nedd8, Nfe2l2, Nubp1, Numa1, Odc1, Ovca2, Paxx, Pdcd6ip, Pfdn1, Pfdn5, Pklr, Sag, Pnpt1, Pnrc2, Polr2g, Pop5, Ppa1, Ppie, Ppp1ca, Ppp1cb, Prdx1, Prdx4, Prodh2, Prpsap2, Psma5,
Psma6, Psmb10, Psmb3, Psmb7, Psmc2, Psmd12, Psmd13, Psmd6, Psme1, Psme2, Psph, Rab11a, Rai14, Ran, Rarres2, Rbis, RGD1565157, Rhoc, Rnls, Rpl12, Rpl23, Rpl35a, Rpl39, Rpl6, Rpp14,
Rps10, Rps11, Rps15, Rps17, Rps19, Rps3a, Rps6, Rrp7a, Rtl8a, S100a16, S100a4, Samm50, Sap130, Sar1b, Sars1, Sccpdh, Scn4a, Scoc, Scp2, Sdf2l1, Sec22a, Selenof, Serf2, Sert1, Sertad1,
Shmt2, Skic8, Slc22a12, Slc25a33, Slc3a2, Slc6a18, Slco1a1, Smad5, Snrnp25, Snrnp27, Spns1, Ssna1, St3gal6, Stt3b, Stx5, Sub1, Swi5, Taf13, Tarbp2, Tars1, Tbca, Tbpl1, Tfam, Tff3, Timm10,
Timm21, Timm8a1, Tmed7, Tmem126a, Tmem147, Tmem14c, Tmem205, Tmem223, Tmem256, Tmem50a, Tmlhe, Tnc, Tpd52l2, Trap1, Trappc6a, Trir, Ttc1, Txn1, Txndc12, Txndc15, Tyrobp, Uba2, Ube2e2, Ube2v2, Ubl3,
Ugdh, Ugp2, UGT1A6, Uqcc2, Urod, Use1, Usp3, Uxt, Vps13b, Vps29, Vps51, Washc3, Wdr11, Wdr12, Wfdc2, Wtap, Yipf1, Yipf5, Yrdc, Ywhah, Zfand6, Zfp746

Down-regulated or lower (278):
Aadat, Abhd14b, Abhd17c, Abi1, Acox1, Acsl4, Acss2, Acta2, Acy1, Adh1c, Agxt2, Ak3, Akr1a1, Akr7a3, Akt2, Aldh6a1, Anapc5, Anpep, Anxa5, Ap2m1, Apcs, Apoe, Arl8b, Atp1b1, Atp5f1a,
Atp5f1c, Atp5mc1, Atp5mc3, Atp5mf, Atp6ap2, Atp6v1a, Atrnl1, Bcap31, Bckdk, Bri3, Btbd1, C13h1orf115, C17h6orf62-ps1, C1qbp, Camk2n1, Ccdc47, Ccn2, Cd63, Cd74, Ces1c, Cfl1, Chpt1, Cisd3, Clp1, Clta,
Cltc, Cnn3, Coa5, Col4a1, Comt, Copa, Copz1, Cox5a, Crat, Crtap, Cryab, Cryz, Csde1, Ctbp1, Ctdsp1, Ctla2a, Ctnnal1, Ctsl, Cux1-ps1, Cxxc5, Cycs, Ddc, Ddx6, Dgkg, Dio1,
Dstn, Dusp7, Ece1, Eci3, Eef2, Egf, Eif3g, Eif4g2, Eif5b-ps1, Epcam, Eps8l2, Esd, Etfb, Ethe1, Etnk1, Fam120a, Fbp1, Fbxo22, Fh, Fmo1, Fmo3, Fth1, Furin, G6pc1, Galm,
Gatm, Gclc, Ggh, Glb1, Glmp, Glod5, Glul, Gpx3, Gstt3, Hexa, Hk1, Hmga2, Hmgb1, Hmgn1, Hnrnpk, Hnrnpm, Hp1bp3, Hsbp1, Id2, Igfbp5, Igsf11, Irf2bpl, Itgb1, Ivns1abp, Kank1,
Kiaa1191, Kifc1, Klf9, Klk1b3, Pnp, Lamp2, Ldhb, Lrp2, Lrpprc, Ltbp4, Lypla2, Maf, Mfn2, Mgat4b, Mgp, Mif, Mims1, Mpp1, Mrfap1, Mrps5, Mxd4, Myh9, Ndel1, Ndrg1, Ndufa3,
Ndufb10, Ndufb7, Nedd4, Nherf1, Ninj1, Nit1, Nlgn2, Nnt, Npm1, Nrep, Nudt14, Osgin1, Oxa1l, Palm2akap2, Park7, Pcbp1, Pck1, Pdk2, Pecr, Pgam1, Pgk1, Phb2, Plpp3, Pnpla2, Pon2,
Popdc2, Ppfibp1, Ppp2r1b, Prelid1, Prph, Psat1, Psma4, Psmd2, Ptcd3, Ptgds, Ptpn11, Pts, Pyroxd2, Rab11fip3, Rbp1, Rbpms2, Rere, Retsat, Rfk, Rida, Rnasek, Rnf10, Rpl29, Rps20, Rps8,
RT1-Da, S100a1, Sdcbp, Sdhd, Selenop, Sft2d2, Sgta, Slc25a10, Slc25a3, Slc25a30, Slc25a52, Slc27a2, Slc38a2, Slc3a1, Slc4a4, Slc7a12, Slc7a7, Slpi, Smndc1, Smpd1, Smtnl2, Snw1, Snx3, Snx5, Snx6,
Son, Sostdc1, Sparc, Spp1, Spp2, Sptbn1, Srsf5, Stard7, Stmn1, Sumf2, Sumo3, Sypl1, Tacr1, Tagln2, Tcp1, Tent2, Tes, Tgm2, Tgoln2, Thada, Tjp1, Tln1, Tmed2, Tmed9, Tmem150a,
Tmem167b, Tmem183a, Tmem218, Tomm22, Tpcn1, Tpm4, Tprg1l, Tpt1, Trim2, Trim28, Tsc22d4, Tsen34, Tubb4b, Uap1l1, Umod, Uqcrh, Vdac2, Vdac3, Vrk3, Wbp2, Wdfy1, Wdr83os, Wsb2, Xylb, Ybx1,
Ybx3, Zc3h15-ps3, Zfp638

Gene set: Atorvastatin-2.5 mg/kg in Corn Oil-Rat-Kidney-0.25d
